Organism: Homo sapiens
Source: Harmonizome dataset LINCS L1000 CMAP Chemical Perturbation Consensus Signatures
Set type: small molecule perturbation
Association: gene-small molecule associations by differential expression of gene following small molecule perturbation
Measurement: gene expression by L1000 assay

Increased expression (151):
DLX5, F3, ICA1, PSMB4, FGGY, COX7A1, ARNT, PSMB1, KRT15, CCDC92, SEMA4F, HS3ST1, HBB, KAT5, ZDHHC4, MAGED2, PFDN5, DLL3, ADAMTS2, S100A13, CTSB, MMP19, DLX6, RNASE1, ACVR1,
POU4F1, SNX13, CDK5R1, GNPDA1, DLGAP1, NXF2, IL16, SIRPG, EMP1, F13A1, TRIM31, ITGA10, DNALI1, ANXA11, AVPR1A, HCP5, MYOM1, PRAME, CLEC5A, NTRK2, PLP2, PZP, CIRBP, KIF5C, MEAF6,
C5, FGB, F5, ZNF821, ALOX15, PLEKHA6, KALRN, SQSTM1, KLHDC2, SMARCD3, CRYM, ADH7, NAPG, ACTA2, MRTFB, AGTR1, LTBP2, F8, PYGO1, ACAN, PLPPR1, MR1, CFH, ATP6V1F, PRRX1,
CRTAP, AQP1, ELF3, NAB1, VAMP4, ETFB, APOH, SDHC, TPD52L1, GABRP, PMF1, ATP12A, DNASE1L1, PCOLCE, TSR2, SELENOP, TINF2, ZNHIT3, GSTO1, SHANK2, ATPAF2, E2F3, CCT6B, SCGB1A1, KBTBD2,
NUBP1, SERPINA3, RPA2, DHX8, CUL7, ANO1, KLHL36, GRIK2, MARCHF1, CXCL2, RALYL, TMEM127, COXFA4L2, ATP6V1H, GPR17, DSP, ITIH3, PIAS3, RPL10L, RANBP9, KDSR, NDUFV2, TRAF3, LRRC36, TIMP2,
HAMP, THBS3, PRSS21, PARP3, IGFBP1, CHCHD2, YIPF2, ZNF282, SLPI, SSX1, TBC1D5, MRS2, STATH, WEE1, SPP1, F2, NCBP2, ANKRD12, PEX19, LINC00623, MAP3K5, LEPR, LRBA, VPS35L, CYP1B1,
NDST2

Decreased expression (189):
INTS13, MZB1, AASS, BRD7P3, AJAP1, ZBTB7A, RGS19, CELF2, MYOG, PCBP3, RIC8B, CHP2, SKP2, KLHL4, CCDC51, LARS1, CYTH4, FKBP11, ALAD, TUBBP5, TNNT2, SCO2, CD300A, PRDX2, TNFRSF17,
DFFA, ABCB1, AGPAT5, NARS1, VIP, CHRNA1, REG3A, PPP2R2B, UGT2A3, KLK1, OAS1, FABP2, SAMHD1, PRDM14, UBE2J1, BOK, GATA6, CDC42EP1, ENTREP2, ISG15, EPB41L3, ZSWIM1, ZNF536, PILRA, MLF2,
DPP4, TRPV5, GIPC2, EPS15L1, MINDY2, EXO1, NUDT9, CCL11, STRAP, CTNND1, OAS3, TOP1, CGB3, CAPN6, GPR4, ELP1, PIN1, OR2J3, SULT1E1, NECTIN3, ACE2, PTGDR2, KCNK12, LAS1L, SLC17A1,
EFNB1, H1-0, TRAF3IP3, TBCE, TEX14, CDC6, SEMA6A, NR5A2, FLT3, SLC66A3, WBP11, AUNIP, CLDN6, TIMM13, PRDM11, NUBP2, HHLA2, RAPGEF4, TBC1D9B, GDPD5, YIF1B, INTS11, JCAD, UPF2, ABHD6,
CASP5, TIMM44, MBOAT7, ABCA2, URB2, CYP19A1, IVD, IFFO1, CASP1, SULT4A1, GNPAT, FGL2, INTS3, NOP2, KCNAB2, RPE, RAD52, GRSF1, MKNK2, RCBTB2, CDH5, SEPTIN2, IZUMO4, PAIP2B, QPCTL,
SCARF1, NDUFAF7, KPNA1, NPRL2, SPR, NYX, HSD3B2, REXO2, LILRA2, REG1A, XAF1, TCF15, DPPA4, CNTN6, SLC6A14, GRAP, TEK, COL4A2, MAPKBP1, TSPAN4, PRKCA, FNBP1, YARS2, SAMD4A, CARD10,
ZWILCH, SMIM7, PAWR, OAT, HEATR1, GUCA2A, MYCT1, RABEPK, ACBD4, TTI1, NHERF4, CNOT7, AQR, ADAM10, TNRC6B, SPARC, PDGFD, MAP3K13, SLC6A12, THAP11, IFI44L, MED13, LMTK1, ERG, FCGR3B,
AP4E1, PGBD5, MFHAS1, NAT9, MCAT, ACYP1, MFNG, GPR176, FLT1, MYF5, KCNMB4, MIEF1, AP3D1, FXN

Gene list: BRD-K67592986
